AC-71-YF45_10uM
Homo sapiens, Harmonizome dataset NIBR DRUG-seq U2OS MoA Box Gene Expression Profiles

Dose=10uM (Novartis)

Set type: drug perturbation
Association: gene-drug perturbation associations by differential expression of gene following drug perturbation
Measurement: gene expression by RNA-seq

Increased expression (325):
TIMP1, CTSB, MT2A, RPLP1, ATP6V0B, RPS5, RPL18, HMGA1, SQSTM1, ID3, RPL18A, RPS27, SSR4, MYL2, RPS14, RPL28, C12orf57, RPS15, HTN1, COX6B1, RPLP2, GALE, RPL13A, FAU, COX8A,
RPS16, CST3, MVP, NNMT, RPS3, RNASEK, RPS21, RPL37A, VPS28, RPL37, PDLIM4, BLOC1S1, ROMO1, UBA52, C19orf33, VGF, ITGB5, IFITM3, UBB, RPL36, LGALS1, PHPT1, RPL35, RNF145, IL18,
RPS11, MFSD2B, RPS9, RABAC1, CD63, RPS28, NPC2, GRN, GPX4, ZNF90, RPS29, P4HB, SCAND1, SELENOM, SERF2, RPS18, S100A6, UBC, FIS1, TBC1D10C, MPG, PRDX5, IER3, NDUFB7, GAPDH,
MFGE8, RPL38, RPS15A, FKBP2, ARPC1B, ZNHIT1, KISS1, CRYAB, NDUFA11, TM4SF1, COX5B, RPL15, TIMM17B, GUK1, PHC2, PPP1CA, ERGIC3, RPL32, HDAC5, NDUFC2, KRT17, GSDMD, SAA2, ITM2C, CCNI,
RPS10, FTL, BCL2L12, PPIB, MRPL13, MFAP2, AVPI1, MZT2B, MAGED2, RNASEH2A, RHOC, HTN3, HRNR, IFI27L2, RPL35A, SEC61A1, TSTD1, TGM2, SNRPB, UBXN1, GDF15, SHISA5, BLVRB, PRAF2, YIF1A,
ZNRD2, MMP9, RPL10A, SDC4, ITPA, TMEM160, SLC25A6, FXYD5, SCG5, SNX8, PRDX2, CIB1, LMNA, LAMA1, METRN, SLC3A2, DUSP2, LAMTOR1, CALR, PNKD, CDC42EP2, TUFM, A2M, IL4I1, LTB,
RPL30, RPL31, SMIM29, DDTL, MBOAT7, KRT18, RGS4, CSF2, CDK2AP2, S100A2, CORO1B, RPL8, UPP1, LAGE3, WDR13, COMMD4, AMDHD2, S100A9, IMPDH2, TNIP1, AGTRAP, FAAP20, TRIM47, JOSD2, TNNI3,
SPNS1, GLRX, AP2S1, GNB2, ITGA3, ABTB1, UQCR11, ARL2, ZYX, ASAH1, UNC93B1, SELENOP, CATSPER1, CHI3L1, CHPF, CEBPB, SMDT1, TEAD4, MMP3, RELB, SPHK1, FST, FAM89B, CNFN, BUD31,
NDUFB10, AURKAIP1, TNFAIP3, PAFAH1B3, RPLP0, DNPH1, SH2D5, SCAMP3, ERCC1, GSTO1, RPL39, LAPTM5, RPS2, SYTL1, GSTP1, RPL34, CTSD, HGS, PFDN5, CLCN7, HSD17B10, RHOF, NOP53, BSG, PLPP2,
MICOS13, GPSM3, ARPC4-TTLL3, COPE, SFTPA2, POLD4, UBALD2, TRPV2, NRGN, NFKBIE, CTSA, ECI1, PSMB8, VAT1, HAGHL, VPS51, DNMBP, SEM1, LY6E, KIFC3, EIF5AL1, APOBEC3B, MLST8, TNNT1, BCL7C,
FAM50A, ACYP2, EEF1AKMT4, VWCE, UXT, SHC1, MAD2L2, LINC02762, MZT2A, TMEM208, OSBP2, CD276, RXRB, FAM167B, METTL26, SLC12A5, TPSB2, LTBR, RARRES2, NDUFA13, LAMA4, PTRHD1, ALKBH7, CLEC11A, RPL41,
MLF2, TPRA1, TMEM205, ABCG1, ABHD14A-ACY1, HCFC1R1, SLC66A1, ELOB, LYPLA2, RYR1, EGFL7, AIG1, MDK, FBF1, AGPAT2, NDUFV1, NAT14, ORAI3, YIF1B, RPUSD3, COL6A1, CDC42EP5, NPDC1, CNPY3, FUOM,
NUCB1, HAPLN3, RGL2, SAT2, SLC27A1, COX4I1, GABARAP, EIF3K, POLR2E, DDIT3, BOP1, DSE, PFDN6, VEGFB, NAB2, HLA-E, NDUFS7, NAGLU, CX3CL1, CD151, ARL4C, BAG6, OST4, GMPR, P3H1

Decreased expression (312):
CLPTM1L, ACTG1, TPM1, SCD, FDFT1, DHRS2, MTHFD2, AP1M2, ERG28, POTEF, PCLO, JPT1, FSTL1, DHCR7, EIF4G2, TMSB4X, S100A10, RAN, TUBB6, HSPA1A, TARDBP, SRSF2, MSMO1, TUFT1, CEBPG,
RHOB, SRF, CALM2, SRSF9, PDLIM1, NUDT19, AKIP1, NPPB, PUM2, RBM3, HNRNPAB, GTF2A2, RMDN3, SLBP, SFPQ, DYNLL1, CYB5A, ATP5PF, SOAT2, GNB1, WNT11, KRT80, SNAPC1, PRR5L, PFDN1,
HMGCS1, CDKN3, TGFB2, CYCS, MTMR12, MRFAP1, YBX1, PRDX3, RAB5IF, EDN2, SPARC, KRT10, COTL1, TMEM237, HNRNPD, PIGW, TEFM, KRT34, DUT, C4orf46, CNN3, PCLAF, KRT33B, RNPS1, TMSB15B,
RNASEH1, PAFAH1B1, ZFYVE21, PLK2, DDX56, COL12A1, GGPS1, CDK2AP1, GNAS, MVK, TAF9, LRRC37B, STARD4, REXO2, HNRNPA2B1, CREB3L1, ZMPSTE24, EWSR1, PSPH, IDH1, SRSF3, CHORDC1, SMURF2, NDN, PTPRF,
DBI, RRAS2, NCOR1, HSPE1, CAMK1D, ADAR, ERH, PARD6G, CPA4, EIF3B, ACTR5, TXNDC11, SH3D19, USP13, OAT, COA7, SLC25A21, BOLA3, CERK, SETD7, TRIM6-TRIM34, DYNLL2, DPY30, SYNCRIP, ELFN2,
MAPK8, MPZL1, MCM3, CREB1, TYMS, LSM1, GPBP1, MDM2, CRKL, SMAD5, NCBP2AS2, PPP1R14C, KCNK1, GADD45B, VLDLR, NCBP1, MAGEA1, PGK1, EPB41L3, TIMM29, SNAP23, RTN4, SC5D, MRPL9, SMCO4,
PALLD, FITM2, XPO1, MTPN, MAGEA3, RAB11FIP1, UFSP2, ABCE1, ANKRD2, CAMK2G, TAF13, HNRNPA3, DNAJC5, SLC25A17, SERTAD2, ATXN2, YWHAQ, PEBP1, GLS2, NUDT15, PRAME, CDKN2D, C8orf88, SRSF7, CCDC62,
DHX32, MICA, MAGEA11, DIAPH3, NUDT11, HMGN1, ERBIN, C12orf75, AOX1, SUMO2, PCMT1, POU2F1, ZNF404, MOB3B, GXYLT1, RBM17, NSD3, CHCHD2, HACD3, CDC42EP3, ALDH9A1, COA4, HSH2D, MTSS2, BCLAF1,
PABPC4, LITAF, KPNB1, CCDC47, PGCKA1, MYH10, FADS2, CCT4, EIF2S2, AKIRIN1, TRIM58, RNF20, CCND2, AAGAB, SMIM3, HYLS1, RSRC2, DNAL1, MFF, CRLF3, NDUFAF8, ORC6, RRM2, MFNG, CKAP4,
MAB21L4, NSD2, DBT, DNAJB1, ACTL6A, LCTL, MARK3, SELENOS, PIGM, HNRNPA1, MBD5, AGPAT5, WNT5A, DNAJA1, ARL6IP5, SEC61B, CRABP2, CENPF, MAP3K20, TUBB2B, CLDN4, ZCWPW1, GCFC2, EFCAB11, AMOTL2,
PRC1, KTN1, USP32, GUF1, DDX17, PTS, PHF21B, GMNN, NDUFAF7, MROH6, EZH2, TAGLN, NUDT16, COL1A1, LSM5, ZNF850, JPT2, RNF41, PGRMC2, HNRNPR, INSIG1, BMS1, LYPD1, TCERG1, CCDC50,
SNX6, ALDH3A2, SARAF, CFH, PSMA1, CAPN2, EEF2KMT, ZNF568, CCDC85C, MRPL35, CRYGS, YWHAH, OCRL, FHL2, IGF2BP2, RHOU, DPEP2, SCFD2, MN1, BLOC1S6, APOLD1, MAP2K1, NUP35, ZNF875, HMGB1,
DKC1, THAP10, GINS3, CALM1, ATP6V1G1, PDHB, YBX2, PFN2, NR6A1, ZC3H11A, NCS1, BLOC1S5
